tocainide-4838
Homo sapiens, Harmonizome dataset CMAP Signatures of Differentially Expressed Genes for Small Molecules

Set type: small molecule perturbation
Association: gene-small molecule associations by differential expression of gene following small molecule perturbation
Measurement: gene expression by microarray

Increased expression (99):
- ABCB9 (ATP binding cassette subfamily B member 9)
- AKAP8L (A-kinase anchoring protein 8 like)
- AQP3 (aquaporin 3 (Gill blood group))
- ARHGEF9 (Cdc42 guanine nucleotide exchange factor 9)
- ATP2A3 (ATPase sarcoplasmic/endoplasmic reticulum Ca2+ transporting 3)
- BNIP1 (BCL2 interacting protein 1)
- CBX8 (chromobox 8)
- CC2D1A (coiled-coil and C2 domain containing 1A)
- CCNG2 (cyclin G2)
- CRY2 (cryptochrome circadian regulator 2)
- CSTF2T (cleavage stimulation factor subunit 2 tau variant)
- DCAF11 (DDB1 and CUL4 associated factor 11)
- DDX3X (DEAD-box helicase 3 X-linked)
- DGCR8 (DGCR8 microprocessor complex subunit)
- DNAJB12 (DnaJ heat shock protein family (Hsp40) member B12)
- DNAJB4 (DnaJ heat shock protein family (Hsp40) member B4)
- DPF1 (double PHD fingers 1)
- EHD2 (EH domain containing 2)
- ENTPD4 (ectonucleoside triphosphate diphosphohydrolase 4)
- EVPL (envoplakin)
- FBLN1 (fibulin 1)
- FBXL8 (F-box and leucine rich repeat protein 8)
- FKBP8 (FKBP prolyl isomerase 8)
- FLII (FLII actin remodeling protein)
- FSCN1 (fascin actin-bundling protein 1)
- GADD45B (growth arrest and DNA damage inducible beta)
- GFI1 (growth factor independent 1 transcriptional repressor)
- GJB3 (gap junction protein beta 3)
- HDAC5 (histone deacetylase 5)
- HOXA4 (homeobox A4)
- ICOSLG (inducible T cell costimulator ligand)
- IFI6 (interferon alpha inducible protein 6)
- IFT27 (intraflagellar transport 27)
- IL17RA (interleukin 17 receptor A)
- ILF3 (interleukin enhancer binding factor 3)
- INKA2 (inka box actin regulator 2)
- ITGB4 (integrin subunit beta 4)
- ITPR3 (inositol 1,4,5-trisphosphate receptor type 3)
- KANSL1L (KAT8 regulatory NSL complex subunit 1 like)
- KCNJ3 (potassium inwardly rectifying channel subfamily J member 3)
- KHK (ketohexokinase)
- KIAA0319L (KIAA0319 like)
- KIDINS220 (kinase D interacting substrate 220)
- KLF4 (KLF transcription factor 4)
- KLHL22 (kelch like family member 22)
- KMT5A (lysine methyltransferase 5A)
- LIG3 (DNA ligase 3)
- LSS (lanosterol synthase)
- MUC5B (mucin 5B, oligomeric mucus/gel-forming)
- NABP2 (nucleic acid binding protein 2)
- NFYA (nuclear transcription factor Y subunit alpha)
- NHERF2 (NHERF family PDZ scaffold protein 2)
- NMT1 (N-myristoyltransferase 1)
- NOTCH2 (notch receptor 2)
- NPTX1 (neuronal pentraxin 1)
- NSD2 (nuclear receptor binding SET domain protein 2)
- PACS2 (phosphofurin acidic cluster sorting protein 2)
- PATJ (PATJ crumbs cell polarity complex component)
- PCDHB13 (protocadherin beta 13)
- PI4KB (phosphatidylinositol 4-kinase beta)
- PIGO (phosphatidylinositol glycan anchor biosynthesis class O)
- PISD (phosphatidylserine decarboxylase)
- POMT2 (protein O-mannosyltransferase 2)
- PRKAR1B (protein kinase cAMP-dependent type I regulatory subunit beta)
- PRKCH (protein kinase C eta)
- PRKX (protein kinase cAMP-dependent X-linked catalytic subunit)
- PRPF31 (pre-mRNA processing factor 31)
- PTBP3 (polypyrimidine tract binding protein 3)
- QKI (QKI, KH domain containing RNA binding)
- RAB11FIP3 (RAB11 family interacting protein 3)
- RANGAP1 (Ran GTPase activating protein 1)
- RHOBTB2 (Rho related BTB domain containing 2)
- RIMS3 (regulating synaptic membrane exocytosis 3)
- RPS14 (ribosomal protein S14)
- SETDB1 (SET domain bifurcated histone lysine methyltransferase 1)
- SH3TC1 (SH3 domain and tetratricopeptide repeats 1)
- SIRT5 (sirtuin 5)
- SLC12A6 (solute carrier family 12 member 6)
- SLC35C1 (solute carrier family 35 member C1)
- SMARCA2 (SWI/SNF related BAF chromatin remodeling complex subunit ATPase 2)
- SMARCA4 (SWI/SNF related BAF chromatin remodeling complex subunit ATPase 4)
- SPEG (striated muscle enriched protein kinase)
- SQLE (squalene epoxidase)
- TBL1XR1 (TBL1X/Y related 1)
- TCF3 (transcription factor 3)
- TCP11L1 (t-complex 11 like 1)
- TNKS2 (tankyrase 2)
- TOP3B (DNA topoisomerase III beta)
- TOX4 (TOX high mobility group box family member 4)
- TP53I11 (tumor protein p53 inducible protein 11)
- TSR1 (TSR1 ribosome maturation factor)
- TXNRD2 (thioredoxin reductase 2)
- ULBP2 (UL16 binding protein 2)
- WDR55 (WD repeat domain 55)
- WWOX (WW domain containing oxidoreductase)
- ZER1 (zyg-11 related cell cycle regulator)
- ZNF337 (zinc finger protein 337)
- ZNF592 (zinc finger protein 592)
- ZNF609 (zinc finger protein 609)

Decreased expression (96):
XYLT1, DZANK1, RAB3A, PCK1, ZNF623, TMEM212, GADD45G, ERMAP, BAHCC1, SAYSD1, SLC12A8, ABI3BP, CYP26A1, C2, LARP6, MYO1F, RCN1, NIPAL2, CYP4B1, MTERF4, AMT, MACF1, LOC202181, FCHSD2, USP36,
SPTLC3, RNF126P1, CPED1, ZNF446, GNG4, GTF3C5, PRF1, RCAN3, VEGFC, STEAP1, LINC03124, RPL10L, GMPR, IPO8, PRRG4, SCHIP1, S100A9, ZNF747, SAMD9, H2AC15, NCALD, CENPO, TICAM1, TRMT2A, SECTM1,
TRPV6, IDI2-AS1, EML4, FAM131A, TSPAN5, ATP8B1, SCGB2A2, HDAC11, CNR2, FARP2, ATP8B2, MUC3B, TNFRSF13B, INO80D, EDAR, VASH2, DNAJC28, PCDHB3, SCN1B, HHAT, IL2, MRPL52, FAM120C, KCTD7, UBQLN4,
C10orf95, HDAC7, PMCH, BICRA, ZNF701, FLJ21369, PADI1, PDE6C, SCARA3, SLC44A1, ZNF669, HYAL3, ALPK1, MED15, MTSS2, OR2F1, TIGD6, CD53, ATAT1, FBXL7, LRP2
